Set: CPC012 MCF7 24H-BRD-K74761218-10.0
Species: Homo sapiens
Database: Enrichr library LINCS L1000 Chem Pert
Set type: genes differentially expressed after treatment with a drug or compound
Resource: https://clue.io/

Up-regulated or higher (219):
AAK1, ABCA5, ABCA6, ADAM8, ADARB2, ADCK2, ADCYAP1, AGFG2, AGPAT1, AKR1C3, AMHR2, ANK2, AP1S2, APBB2, APEH, APOA1, APOE, AQP4, ASMTL, ASS1, ATG9A, ATP13A1, ATP2B1, ATP2B2, ATP6V0A1,
ATP6V0A2, ATP6V0E1, ATXN2L, B9D2, BBIP1, BFSP2, BTG3, BTN2A2, CA5BP1, CACNA1I, CAMK2B, CAPG, CARD10, CASP1, CAV2, CBLL1, CCDC144A, CCDC91, CCNA2, CD164, CDC14A, CDC42BPA, CDK10, CDKN2A, CDKN2D,
CDO1, CFH, CMAS, CNPPD1, COLGALT2, COPZ2, CPNE6, CREBL2, CRYGB, CSF2, CSNK2A1, CTBP2, CYP51A1, DCLK1, DCTD, DDX28, DDX31, DHRS12, DICER1, DLEC1, DMWD, DNAJC6, DOCK6, DPM2, DPT,
DPY19L2P2, DR1, DRD1, DTL, DTNA, DTX2, DUSP22, ECEL1, EDEM3, EIF3A, EIF3B, EIF5A2, ENDOU, ENPEP, EPS8, ERG, ESR1, ETV2, F3, FAM174B, FAM234B, FERMT2, FZD9, GADD45A, GALR2,
GDF10, GFAP, GHR, GMPPA, GNAI3, GOLGA2, GRK6, GSTM1, GULP1, H2AX, HAB1, HBS1L, HCG26, HEBP1, HERC6, HLF, HLTF, HNF4A, HSPA13, HTR3A, HUNK, ID4, IDH3B, IFT122, IGFBP1,
IKBKB, IL17RC, IL27RA, IRS1, ITGB3, ITPR1, KAZALD1, KAZN, KCNA10, KCNA2, KCNA3, KCNK10, KIF18A, KNL1, KYAT3, L1CAM, LAMA3, LAMP2, LIG3, LOX, LOXL2, LTBR, MAP2K2, MBNL2, MPIG6B,
MTMR7, NALF2, NCR3, NEU2, NOTCH2, NOVA1, NPFFR1, NPR2, NPTN, NR2F6, NR3C1, NRP2, NSUN5, NUSAP1, OGFRL1, PACSIN3, PAX8, PBX1, PCDH1, PKP3, PLPBP, PLS1, PMEPA1, PMM2, PNLIPRP2,
PPIG, PPP2R5D, PPP3CB, PPP6R1, PRDM2, PRPF18, PTGDR, PTMA, PTPRC, PYY, RAB3GAP2, RABL6, RARB, RASA3, RIPK4, RNF39, SLC17A7, SNHG32, SPACA9, ST3GAL6, SYTL2, TACC2, TAF7L, TANC2, TASOR,
TBC1D9B, TF, TGFBR2, THRA, TMX1, TNFRSF25, UBE2C, UBQLN2, VWA7, WFDC8, WWOX, XIST, ZNF287, ZNF329, ZSCAN32, ZWILCH, ZWINT, ZXDB, ZXDC

Down-regulated or lower (190):
AASDHPPT, ABCB8, ABHD17A, ACO2, ACTL8, ACTR5, ADAM12, ADCY2, ADSL, AGK, AGRP, AHSP, AIPL1, ALDOC, ANGPTL2, ANKRD10, APC2, ARFIP2, ARHGAP1, ARHGAP32, ARHGAP35, ARID4B, ARID5A, ARIH2, ARRB2,
ASGR2, ASMT, ATP2A3, ATP6V0A1, ATP6V0E1, ATP9A, ATXN3, B3GALT1, BABAM2, BCAR3, BMP5, BRCA2, BTG3, CA12, CADM4, CALML4, CALML5, CALR, CAMK2B, CAMSAP1, CCDC28A, CD180, CD3G, CDC42EP2, CDK9,
CDSN, CELA2B, CELSR1, CENPC, CENPE, CES1, CHD3, CHD9, CLINT1, CLTCL1, CNIH1, CNN3, CNOT4, CNTNAP2, COA1, COL1A1, COPB2, CR2, CRHR2, CROCC, CRTC1, CRYBB1, CSF1, CSH1, CSNK1G1,
CSNK2A1, CSPG5, CTNND1, CTRL, CTSE, DACH1, DAXX, DCAF11, DCAF8, DCTN3, DEFB1, DEGS1, DMP1, DNAH17, DNAJB5, DNAJC6, DSCC1, EED, EEF1A1, EEF1A2, EFCAB14, EFHD1, EGFR, EGR1, EIF2B3,
ELAC2, ELAVL1, ELF5, EML3, EPB41L2, EPHB3, EXOSC4, FADS3, FAM13A, FBRS, FBXO11, FBXW7, FCMR, FERMT2, FGFR2, FOXA2, FOXF1, FOXG1, GHITM, GK, GNG11, GNPDA1, GOLGA7, GP1BA, GPER1,
GPR137, GPR161, GPR37L1, HADH, HDGFL3, HFE, HIF1AN, HLA-DMA, IARS2, INF2, JMJD6, KAT6A, LINC01558, LINC01565, LSM5, LYRM9, MNAT1, MOG, MSH6, MYO1F, NET1, NOP14-AS1, NTRK2, NUP93, NUSAP1,
P2RY13, PCM1, PHGDH, POP4, PPAT, PRDX6, PRR15L, PUM2, QTMAN, RAB3GAP1, SKIC2, SLC35A1, SMNDC1, SORBS3, STAT5B, STXBP2, TARBP1, TBC1D31, TBP, TCERG1, TEX41, TMCO1, TNFRSF4, TRAPPC6A, TSPAN3,
UBE3B, UFM1, USP14, ZMYM2, ZNF10, ZNF223, ZNF783, ZNF79, ZNHIT2, ZNHIT3, ZNHIT6, ZSCAN12, ZSCAN16, ZYX, ZZEF1
